Organism: Homo sapiens
Source: CM4AI KOLF21J CRISPRi Gene Perturbation Atlas, Harmonizome

Up-regulated genes (237):
ATXN7L3B ACER1 CLPSL2 OR7D2 AMIGO1 PSMD10 C11orf91 R3HDM4 DZANK1 GAN MPC1L ACOT12 PDIA2 CFAP141 SPNS2 OR9Q1 NDST3 BLOC1S2 NSMCE3 ATXN10 TUBB8 PTPN20 KIAA1671 INTS3 XCR1
SOD1 MRPL41 EXOC1L TRIM26 KCNU1 FAM209B RFESD LRRC72 IGSF9 TMC2 FKBP1A APOL5 UNK LPAR5 OR56A3 PTGER1 DUSP11 USP17L7 OR1C1 RS1 GLMP RNF157 RHAG IL10RA ARL14EPL
JAML CLEC18B MYF6 CA4 TGM3 IDI2 DNAJC5G REN CHADL CCDC87 C1QTNF7 RGS8 ZNF662 GPR37L1 CFAP126 MYH7 SEC23B PFDN2 AGAP2 CACNG4 TDO2 TCF21 TRPV6 NUGGC NECTIN4
KY ETV3L SERF1A OR56A4 SIGLEC16 ZNF540 PGBDF USP50 SYT15B PDK2 AZI2 ANGPTL6 OR6B3 CDHR5 PHOSPHO1 PTPRF NIBAN3 LSM14A ATP5MC2 NHLRC4 ATP5MC3 FGF10 TMEM179B COL19A1 C1QL3
CD33 SPMIP3 ACCSL OR6B1 IMP4 SMC1B CASP4 JPT1 LY6G6D RNF180 OR2B6 RRAGC VTN PRR18 C4orf33 CLC SPATA9 TGOLN2 CPLX4 TRIM15 RUNX3 MMP20 LLGL1 C20orf204 SIX1
AMOTL1 C1orf146 WNK4 PARP6 TNFRSF6B LAMP5 FAM3B CRYBA1 ALPG PBRM1 PRB1 CCNB3 PTPRH KCNS2 TAS2R5 FYB1 FKBP1C ZC3H11B ANXA5 FIMP1 SMAD5 CCDC195 H3C6 ANKRD1 IL5
COQ9 OR2A1 GATA3 PRSS54 EYS OAS2 TM4SF20 B3GNT9 CHRM4 TAS1R1 ARL5C PET117 DUSP26 SEPTIN14 PLA2G5 OR56B1 CD226 MYMX ARHGAP20 FLT1 GNA15 SLFN12L TSPAN16 AOC3 SDR39U1
ENTR1 ZNF76 MOB4 FAM181A SCN3A LURAP1L CEACAM8 HTR6 HBA1 PIMREG PAX5 EGR2 DGAT2L6 NTSR1 H3C13 C7 ASCL2 MRPS21 REP15 LTB4R2 OR5B2 HSPA8 C5AR1 TOMM5 FBXO39
CPLX3 IL27RA OR5K1 EXD1 ZWINT UGT3A1 PPIG RNF222 MORC3 ATOH7 TGM2 GJA5 UBXN10 UGT2B4 RAD54L2 USP14 TEX52 CD164L2 NT5DC3 SH3TC2 KCNIP3 CD93 HASPIN TFEC PRG4
SEMA5B SH3GL1 DHRS2 TBX3 ZNF835 ASIC4 NOX3 GATA4 GTF3A SMYD1 OPRM1 H4C14

Silenced gene: TRMT9B
